Gene set: CRCGN011_HEPG2_24H:D06
Species: Homo sapiens
Database: Harmonizome dataset Carcinogenome Chemical Perturbation Carcinogenicity Signatures
Description: n-phenyl-p-phenylenediamine.hcl 1.24 um perturbation at 24 h in HEPG2 (Carcinogenome)
Set type: small molecule perturbation
Association: gene-small molecule perturbation associations by differential expression of gene following small molecule perturbation
Measurement: gene expression by L1000 assay

Increased expression (34):
PPARG, C2CD2, SQOR, ST3GAL5, ABCC5, PNKP, MOK, ATP11B, COQ8A, KCNK1, FZD7, GPATCH8, MTERF3, RLIM, NMU, TBXA2R, GRB14, KLHL9, MRPL44, RPL36, ACTMAP, PABPC3, BID, PPT1, CHN1,
EIF3E, DDX42, MZT2A, HAUS6, OLA1, GTF2A1, CEP57, FASTKD5, CDK7

Decreased expression (37):
- LDHD (lactate dehydrogenase D)
- CCNB2 (cyclin B2)
- MAPK13 (mitogen-activated protein kinase 13)
- CD320 (CD320 molecule)
- KDM3A (lysine demethylase 3A)
- NUP85 (nucleoporin 85)
- DNAJA3 (DnaJ heat shock protein family (Hsp40) member A3)
- GDF15 (growth differentiation factor 15)
- GNAS (GNAS complex locus)
- EIF5 (eukaryotic translation initiation factor 5)
- KCTD2 (potassium channel tetramerization domain containing 2)
- PCNA (proliferating cell nuclear antigen)
- NGRN (neugrin, neurite outgrowth associated)
- ALDH7A1 (aldehyde dehydrogenase 7 family member A1)
- CDC42EP4 (CDC42 effector protein 4)
- COL16A1 (collagen type XVI alpha 1 chain)
- PCDHB3 (protocadherin beta 3)
- UBE3C (ubiquitin protein ligase E3C)
- NSUN3 (NOP2/Sun RNA methyltransferase 3)
- SLC38A12 (solute carrier family 38 member 12)
- ZNF586 (zinc finger protein 586)
- AURKB (aurora kinase B)
- PLEKHM2 (pleckstrin homology and RUN domain containing M2)
- DHRS7 (dehydrogenase/reductase 7)
- CCDC70 (coiled-coil domain containing 70)
- PILRB (paired immunoglobin like type 2 receptor beta)
- ALKBH4 (alkB homolog 4, lysine demethylase)
- CEP76 (centrosomal protein 76)
- PCDHB6 (protocadherin beta 6)
- ROM1 (retinal outer segment membrane protein 1)
- SDF4 (stromal cell derived factor 4)
- ETV7 (ETS variant transcription factor 7)
- SCTR (secretin receptor)
- CD247 (CD247 molecule)
- SNUPN (snurportin 1)
- SLC1A6 (solute carrier family 1 member 6)
- NPTXR (neuronal pentraxin receptor)
